# SD-6-035-B3

Organism: Homo sapiens
Source: Enrichr library LINCS L1000 Chem Pert Consensus Sigs
Set type: genes differentially expressed after treatment with a drug or compound
Resource: https://maayanlab.cloud/sigcom-lincs/#/Download

Up-regulated or higher (243):
ABCA3, ACOT9, ACTA2, ADGRE1, AGL, AGR2, ALOX15B, ALOX5AP, AMACR, ANO3, ANXA6, APLP2, AR, ARHGAP6, ARHGDIB, ARL6IP1, ASCL1, ATP5PD, ATP6V1D, ATP8A1, AUTS2, BCL11B, BPIFA1, BRINP3, C4BPA,
C7, CASP10, CASP8, CBX1, CCL19, CCND2, CCNF, CCR7, CD163, CD3D, CD3E, CD4, CD48, CD52, CD59, CD84, CD96, CD99, CDO1, CEACAM5, CEACAM6, CES1, CFP, CHEK1, CHI3L2,
CHN1, CIAO3, CKB, CLCA1, CLU, CMAS, COCH, COG2, COMT, CRABP1, CRELD2, CRYBG1, CTSC, CYB561, CYP27B1, CYP2A6, CYP4B1, DBI, DHRS9, DPYD, DPYSL3, DRC9, DSTN, ERAP2, ESRP1,
EXOSC4, FAR2, FBXO11, FEZ1, FGFR3, FMO5, FN1, FNBP1, FYB1, GAPDH, GGH, GINS2, GLB1L2, GLIPR1, GLS2, GNAQ, GPM6B, GPR171, GPR65, GPSM3, GSPT2, HAUS2, HGF, HMGN5, HOPX,
HPGD, HPRT1, HS3ST1, HSPA8, HTATIP2, IARS2, IFITM1, IFT25, IKBKE, IKZF1, IL13RA1, IL13RA2, IL27RA, IL2RB, IL7R, ISG15, ITK, ITM2A, ITPR1, JADE2, JPT1, KIAA0753, KLRB1, KRT20, L1TD1,
LBH, LCK, LCP1, LGALS1, LMNB1, LMO3, LPL, LRRN3, LY75, LYPLA1, MAN1C1, MAOB, MAP7, MAPK10, MARCO, MCTP1, MDFIC, MERTK, MGST3, MREG, MXRA7, MYBL1, NAT2, NDFIP1, NDNF,
NDRG3, NDUFA6, NDUFB2, NFATC3, NFE2L3, NGRN, NKX2-1, NLRP2, NME4, NR2F6, NTAN1, NUDT11, NUDT9, NUP85, OAS1, OLFM1, OPN3, PARM1, PBX3, PCP4, PCSK6, PCTP, PLA1A, PLEK2, PON2,
PPARG, PPP3CA, PRKCB, PRKCH, PROM1, PRPS2, PRR15L, PTCH1, PTPRCAP, PTPRN2, PXMP2, PXMP4, RAB11A, RAB20, RBL2, RBPMS, RCBTB2, RCN1, RECQL, RFTN1, RHOC, RNF4, RPA3, RPN2, S100A10,
S100A11, SCGB1A1, SELL, SFTPA2, SFTPB, SFTPC, SKAP1, SLBP, SLC15A2, SLC1A1, SLC26A3, SLC5A6, SMARCA1, SMYD2, SNX11, SORL1, SPA17, SPAG16, SPINK1, SPINK2, SRC, SSX1, STAB1, STEAP1, SYNGR3,
TARP, TCF7, TCTN1, TFPI2, TIMP1, TK1, TMC5, TMPRSS2, TOB1, TRIM14, TSPAN31, UBB, UGP2, UQCRH, WFDC1, YWHAB, ZBTB18, ZFAND5

Down-regulated or lower (248):
ADAM10 ADAMTS5 ADIRF AHNAK2 AK1 AKR1C3 ALDOB AMDHD2 AMOTL2 ANGPTL2 ANPEP ANXA3 AOPEP APBB2 ARHGEF10 ASAP2 ASS1 BAG1 BEX1 BHMT2 BTBD3 C3 CA2 CAP2 CCN2
CCNL1 CD36 CD40 CD55 CDC20 CDK6 CDKN1C CFB CHGA CHMP4A CHST2 CKM CLEC2B CLGN CLIC5 COL15A1 COL16A1 COQ8A COXFA4L2 CRABP2 CRYAB CSRP3 CTSL CXCL1 CXCL9
CYP4F3 DDIT4 DNAJC6 DSC3 DSP DUSP5 E2F2 EGFL6 EGR3 EIF5A ELP1 EMX2 ENPEP ENPP2 EPHA2 EPYC ERBB4 ESR1 ETS2 F2RL1 FABP4 FADS2 FAP FBLN1 FLG
FMO1 FMOD FOSB FOSL2 FRZB FZD10 GAS1 GDF15 GMPR GOLGA8A GOLGA8H GPC3 GPNMB GPX1 GRIA2 GSN HK2 HMG20B HSPA13 IFRD2 IL1RN IMPDH2 IRF1 ITGA6 JAG1
KANK1 KIAA0930 KLF5 KLHL41 KRT14 KRT15 KRT16 KRT17 KRT7 LAMB3 LDOC1 LGR5 LOX LRRC8D LXN MAFB MAFF MAPK6 MEF2C MEIS1 MET METRN MFAP5 MFSD12 MICAL1
MME MMP3 MORC4 MTA1 MUC16 MUC5B MXRA5 MYH2 MYL1 MYL2 MYOT MYRF NCAM1 NEO1 NNMT NR4A1 NR4A2 NREP NT5E NUAK1 ODC1 OLFM4 OLFML2A OSBPL10 OXA1L
PALMD PDLIM4 PDLIM5 PDZK1IP1 PDZRN3 PEG10 PEG3 PFKFB3 PFKM PHLDA2 PI3 PLAT PLAU PLK2 PLLP PLXNC1 PMP22 PODXL PPP1R15A PPP2R3A PRKACB PSAT1 PSMD10 PTGER3 PTP4A1
QPCT RBP4 RCAN1 REG1A REG3A RETREG1 RGCC RGS5 RYR1 S100P SCG5 SCGB1D2 SCGB2A1 SCGB2A2 SCML1 SCUBE2 SELENOP SEMA3B SERPINA5 SERPINB2 SERPINB5 SETBP1 SFRP1 SH3BP4 SIK1
SLC25A28 SLC2A1 SLC30A1 SLC38A1 SLC39A14 SLC39A6 SLC7A1 SLPI SMPX SNAP25 SOX17 SPINT2 SPON1 SQSTM1 SSR3 STC1 STC2 STOM TACSTD2 TBC1D9 TCF4 TCN1 TFF1 TFRC THBS2
TIMM9 TMEM45A TMPRSS3 TNFSF10 TNIP1 TNNC1 TNNC2 TNNI2 TNNT1 TOPBP1 TTN UBE2M UCP2 USP3 VCAM1 VSNL1 WASF1 WIPI1 WTAP ZDHHC6 ZEB1 ZMYM2 ZNF91
